Gene list: CPC001 HA1E 6H-ftt-10.0
Species: Homo sapiens
Database: Enrichr library LINCS L1000 Chem Pert
Set type: genes differentially expressed after treatment with a drug or compound
Resource: https://clue.io/

Up-regulated or higher (80):
- ALDH7A1 (aldehyde dehydrogenase 7 family member A1)
- AOX1 (aldehyde oxidase 1)
- ASPN (asporin)
- BCL2 (BCL2 apoptosis regulator)
- BRD3OS (BRD3 opposite strand)
- BTF3P11 (basic transcription factor 3 pseudogene 11)
- C1orf56 (chromosome 1 open reading frame 56)
- CCND2 (cyclin D2)
- CXCR5 (C-X-C motif chemokine receptor 5)
- CYP2E1 (cytochrome P450 family 2 subfamily E member 1)
- DCAF11 (DDB1 and CUL4 associated factor 11)
- DCSTAMP (dendrocyte expressed seven transmembrane protein)
- DYSF (dysferlin)
- ETF1 (eukaryotic translation termination factor 1)
- HSPG2 (heparan sulfate proteoglycan 2)
- HUNK (hormonally up-regulated Neu-associated kinase)
- HUS1 (HUS1 checkpoint clamp component)
- IGF1R (insulin like growth factor 1 receptor)
- IGF2R (insulin like growth factor 2 receptor)
- IGFALS (insulin like growth factor binding protein acid labile subunit)
- IGHM (immunoglobulin heavy constant mu)
- INPP5B (inositol polyphosphate-5-phosphatase B)
- IPO7 (importin 7)
- ITGB3 (integrin subunit beta 3)
- ITGB4 (integrin subunit beta 4)
- KAT7 (lysine acetyltransferase 7)
- KCND3 (potassium voltage-gated channel subfamily D member 3)
- KDM3A (lysine demethylase 3A)
- KHDRBS3 (KH RNA binding domain containing, signal transduction associated 3)
- KIAA0509
- KLHL26 (kelch like family member 26)
- KRT31 (keratin 31)
- LIMCH1 (LIM and calponin homology domains 1)
- LMX1B (LIM homeobox transcription factor 1 beta)
- LONP2 (lon peptidase 2, peroxisomal)
- MARS1 (methionyl-tRNA synthetase 1)
- NPAS1 (neuronal PAS domain protein 1)
- NPAS2 (neuronal PAS domain protein 2)
- NPM1 (nucleophosmin 1)
- NR4A2 (nuclear receptor subfamily 4 group A member 2)
- NRF1 (nuclear respiratory factor 1)
- OGT (O-linked N-acetylglucosamine (GlcNAc) transferase)
- PATJ (PATJ crumbs cell polarity complex component)
- PMPCA (peptidase, mitochondrial processing subunit alpha)
- PPP1R14B (protein phosphatase 1 regulatory inhibitor subunit 14B)
- PRPF18 (pre-mRNA processing factor 18)
- PRR14 (proline rich 14)
- PRSS23 (serine protease 23)
- PSG3 (pregnancy specific beta-1-glycoprotein 3)
- PSMD10 (proteasome 26S subunit, non-ATPase 10)
- PTMA (prothymosin alpha)
- PTPRC (protein tyrosine phosphatase receptor type C)
- RAD50 (RAD50 double strand break repair protein)
- SIGLEC8 (sialic acid binding Ig like lectin 8)
- SPICE1 (spindle and centriole associated protein 1)
- ST3GAL6 (ST3 beta-galactoside alpha-2,3-sialyltransferase 6)
- SYTL2 (synaptotagmin like 2)
- TAF6 (TATA-box binding protein associated factor 6)
- TBC1D1 (TBC1 domain family member 1)
- TG (thyroglobulin)
- TM4SF1 (transmembrane 4 L six family member 1)
- WDR7 (WD repeat domain 7)
- YRDC (yrdC N6-threonylcarbamoyltransferase domain containing)
- ZNF10 (zinc finger protein 10)
- ZNF787 (zinc finger protein 787)
- ZNF79 (zinc finger protein 79)
- ZNF821 (zinc finger protein 821)
- ZNF83 (zinc finger protein 83)
- ZNF839 (zinc finger protein 839)
- ZNF84 (zinc finger protein 84)
- ZNF93 (zinc finger protein 93)
- ZNHIT1 (zinc finger HIT-type containing 1)
- ZNHIT3 (zinc finger HIT-type containing 3)
- ZNRF4 (zinc and ring finger 4)
- ZP2 (zona pellucida glycoprotein 2)
- ZRSR2 (zinc finger CCCH-type, RNA binding motif and serine/arginine rich 2)
- ZSCAN12 (zinc finger and SCAN domain containing 12)
- ZSCAN16 (zinc finger and SCAN domain containing 16)
- ZYX (zyxin)
- ZZEF1 (zinc finger ZZ-type and EF-hand domain containing 1)

Down-regulated or lower (21):
ADCY2, ADGRB1, ATXN7L1, BAHD1, CACNB1, CCL5, CENPM, CHD3, CIB2, CYP17A1, DNAH3, EHMT1, EPB41L2, FDPS, HSP90AA1, KDELR2, REX1BD, RFC2, SLC35F6, SYK, WDR26
